# TMEM132A

Organism: Homo sapiens
Source: CM4AI KOLF21J CRISPRi Gene Perturbation Atlas, Harmonizome

Up-regulated genes (254):
ACTG2 ADNP2 AMER2 ANGPTL3 ANKRD40CL ANKRD53 ANTXR2 AP2S1 APOBEC4 ARHGAP15 ARRDC5 ASNS ATP6V1G1 BACC1 BEST3 BLNK BMP4 BPIFC C10orf90 C4orf50 C5AR2 C5orf52 C8orf90 C9 CABP4
CACNA1I CASP8 CATSPERD CCDC154 CCDC9B CD68 CD86 CD8B2 CEACAM6 CFAP65 CHAC2 CLEC4C CLEC5A CMKLR1 COL17A1 COX4I1 CPO CROCC2 CSTL1 CTRC CXCR6 CYBB DBF4B DBH DDC
DDIT4 DEFB134 DIPK1B DYNAP EEF1A1 EIF4A2 EN2 ERLN FABP9 FAM90A12 FAM9C FBL FBXL22 FGF10 FITM1 FOSB FOXI2 FRK FRMD7 FUT3 GABRR1 GALK2 GGT5 GLB1L2 GLP2R
GLRA1 GLYATL3 GPRIN2 GYS2 GZMM H1-0 H2BC3 HADHA HAPLN3 HEATR9 HIGD2B HNF1A HTR1E HYAL4 IDE IFIT1B IFNE IFT70B IL12RB1 IL1R2 IL5RA KCNJ1 KCNN3 KCNS1 KCTD14
KHDC3L KLHDC2 KLHL41 KNG1 KRT14 KRT72 KRTAP10-2 LGALS4 LHX6 LIPJ LMX1A LRG1 LRP1 LY6K LY6S LY86 MAB21L4 MAGIX MAS1 METAP1D MIA MISP MOGAT1 MRGPRF MROH5
MS4A12 MTAP MTCL3 MUC13 MUCL3 MYOM2 NANOS2 NNMT NOG NPIPA9 NR2E3 NR5A1 NT5DC4 NTSR1 NTSR2 NUGGC NUP107 NXPH4 OLAH OLFM4 OR1A1 OR52E4 OR6N2 OS9 OTUD6A
P2RX1 P2RY4 PAGE4 PCDHGB4 PEG3 PHC2 PHLDA2 PHLPP2 PIP5K1C PKD1L3 PKD2L1 PKIG PMP2 PNISR PON1 POSTN POU2AF1 PRAF2 PRR35 PRRT4 PRSS41 PSCA PSKH2 PTCRA PTMS
RALB RASSF6 RESF1 REXO2 RHCG RIPPLY2 RNF224 RPS4X RPS7 RS1 S100G SAMD11 SBSN SCGN SCRT1 SERTM2 SGPP2 SH3PXD2B SIT1 SKOR1 SLC24A4 SLC30A2 SLC36A3 SLC4A1 SLC6A1
SLFN11 SLFN14 SLX1B SMC2 SMCP SMIM22 SPAM1 SPATA4 SPMAP2L SPMIP1 SPMIP10 SQOR SRSF2 STPG2 SYNGR1 TAF11 TAS2R1 TAS2R3 TBC1D21 TBC1D28 TBX3 TEX38 TFEC THEM6 TM4SF1
TMPPE TMPRSS15 TMSB10 TMX4 TNFRSF9 TPRX1 TRADD TRIM15 TRIM5 TRIM55 TRPM1 TRPM3 TSNAX UBE2NL UBXN11 UCP1 UCP3 UGT1A7 ULBP3 USH1G UTS2R WIPI2 YIF1B ZC3H14 ZMYND10
ZNF23 ZNF467 ZNF575 ZNF99
